Gene list: RGS14
Species: Homo sapiens
Database: Harmonizome dataset LINCS L1000 CMAP CRISPR Knockout Consensus Signatures
Description: regulator of G-protein signaling 14. This gene encodes a member of the regulator of G-protein signaling family. This protein contains one RGS domain, two Raf-like Ras-binding domains (RBDs), and one GoLoco domain. The protein attenuates the signaling activity of G-proteins by binding, through its GoLoco domain, to specific types of activated, GTP-bound G alpha subunits. Acting as a GTPase activating protein (GAP), the protein increases the rate of conversion of the GTP to GDP. This hydrolysis allows the G alpha subunits to bind G beta/gamma subunit heterodimers, forming inactive G-protein heterotrimers, thereby terminating the signal. Alternate transcriptional splice variants of this gene have been observed but have not been thoroughly characterized. [provided by RefSeq, Jul 2008] (NCBI Entrez Gene Database, 10636)
Link: https://ncbi.nlm.nih.gov/gene/10636
Set type: gene perturbation
Association: gene-gene associations by differential expression of gene A following perturbation of gene B
Measurement: gene expression by L1000 assay

Increased expression (248):
MAP7 CXCL9 TIMP3 PEG10 PAN2 GREM1 TOX3 CHKB COL11A1 PCP4 TSPAN4 DDAH1 ASPN RPS4Y1 ARNT2 PAK1 CDC42EP3 POSTN TENT4A SNX7 NUAK1 LRRC15 COL10A1 CALD1 GNA11
KIAA0930 FARP1 CPE SMAD7 LGR4 IRS2 KCNK3 AUTS2 WDR7 SOX11 RAPSN PDE10A COMP PHACTR2 MICAL2 FAM13A GSE1 GOLGA8A SKIC2 MTCL1 NVL AGAP1 CCNA2 SSBP2 RGS16
NXN SLIT2 ZDHHC11 PLXNB2 CHGB INPP5A PLCB4 ZMIZ1 STK26 MFAP5 DGS2 CDH11 RGS5 DNMT3A NEAT1 TNS3 SLC6A8 PAFAH1B1 SKP2 SULF1 CYFIP2 TMEM158 RBFOX2 SEMA3C AEBP1
DEGS1 KCNN2 CEBPA LMO3 SLC38A1 DNMT1 MXRA7 PDGFRA SPOCK1 LDOC1 CTSZ NBPF10 MMP9 DTX4 TYMS CTPS1 PI4KA TLN1 JMJD6 NUDT11 PLXNA1 FASN AP3D1 PRUNE2 GNAS
KANK2 ATP8A1 IPO9 MYO1D KCNS3 APLP2 ADCY1 RPL10 MAGED1 DPYSL2 GGA1 PKD2 XYLT1 TXLNA TARDBP RBM15B LIMCH1 SMARCA4 ORC1 THY1 AKT1 PMM2 CEL LGR5 AKR7A2
TACC3 STK39 STK25 MAF ADARB1 CDC20 CACNA2D2 PNMA8A METTL3 VPREB3 GAB2 BCAT2 NME3 TBCD CD81 IRAK1 ZBED1 EHD3 SDHAP1 INTS1 ST3GAL5 APBA2 PLEKHM1 PHLDA2 VEGFA
MMP13 FBXL7 MLEC MICAL1 RXRA PLXNC1 HNRNPA3 ENTPD4 PAXIP1 PAEP HMGB3 ISL1 KIF20A IDH3B MYB ANKRD11 SNRNP200 RBCK1 FUBP1 WT1 DUSP7 CSAD VARS1 ELAC2 FXYD6
ZNF532 CCL19 CCN3 DPYSL3 TPSAB1 BEX1 FEN1 MLLT3 ATP1B1 COL16A1 PRPF8 ZCCHC14 NAV2 LUC7L APMAP PLXND1 PDGFC LMNB2 MEX3D KDR PLXNB1 JAG1 SLC35D1 LAMA5 VPS16
SNHG14 FAM117A PDGFRL ZNF512B KBTBD11 CRISP3 COL4A3 VAMP1 CCDC92 PYGL SPG7 RERE AKAP9 CYB5R3 SHB SPEN LPCAT1 OSBPL10 NDUFS2 PFKM SMCO4 NACC2 TIMM13 PKD1P1 MPRIP
TNK2 SLC25A1 LSS TGFB1I1 GABBR1 ROBO1 BRD1 ADAMDEC1 ARHGEF40 NBEA FBXL14 MAP4K5 CPB1 PBX3 ZNF331 CKAP4 USP22 LAMB1 EML3 DGCR8 EPB41L3 CHD4 RAP1GAP2

Decreased expression (250):
CXCL8, DEFB1, TNFSF10, AK4, ANXA1, SERPINA3, KYNU, AKR1B10, HBB, LCN2, SLPI, TFPI, LTF, IFI27, CFI, CSTA, ATF3, MYBPC1, KLK6, TACSTD2, GPRC5A, FABP5, CRK, ABCA8, RNF167,
CXCL5, DKK1, CHEK2, SAT1, PLIN3, AKR1C3, STOM, AQP3, GABRP, KRT5, EIF5A, CYBA, ARID4A, TM4SF1, CD59, SORD, ARPP19, STAT3, LGALS13, MT1E, SRPX2, LMO2, DDX11, KRT17, RNASET2,
KLK10, CLDN10, PITX3, S100A2, PTGES, MSX1, TXN, DRC9, AKR1C2, CXCL1, CRYAB, DEFB4A, G0S2, S100A9, ANXA2P2, GATM, MAL, S100P, FABP4, DHRS3, CA12, WFDC2, GPM6B, KRT23, PALMD,
MUC5AC, PI3, TSPAN7, TSPAN31, MT1H, MT1HL1, NAMPT, MT1F, MAGT1, PIR, AKR1C1, ZMAT3, BIN1, TMEM100, TUBB2A, CCL20, CLEC2B, CTSS, NMB, ALDH3A1, BCL2A1, GPR137B, ANXA2, TSPAN8, HIGD1A,
ELOVL2, JPT1, SLC7A11, SPRR3, TPBG, CXCL6, S100A7, MT1G, MMP7, MT1X, IGFBP4, LCP1, GSTO1, KLK8, PLIN2, ALDH1A3, SERPINB1, RCAN1, NAB1, SKP1, NAT1, SNHG32, KLK7, PDE4B, RRAGD,
IL6ST, IFIT3, OASL, LY6D, TSLIG2, MMD, KRT14, PLGRKT, CNTN1, HSD11B1, MT2A, ADH5, IL15, STEAP1, SERPINB5, UGCG, UGT2B28, KRT13, LYPLA1, IL1R1, NRN1, MT1M, H2AC6, CHI3L2, RPL36,
SRGN, FXYD3, ISG20, MICB, RAB11FIP1, RAB8B, HOMER1, F3, TAC1, RPS14P3, SAR1B, ABCG2, MCL1, HILPDA, BDH2, CYP1B1, TGFBR3, MCUR1, GPX3, HSPB8, LYVE1, OPHN1, S100A12, SLN, RPA3,
DHRS9, TRIM16, DIO2, GYPC, MMP10, PEX2, ATP6V1G1, STK17A, STC2, ADIRF, GOLT1B, CAV2, ARPC3, AQP1, MALL, C1S, CYP1A1, S100B, RARRES1, F2RL1, TCN1, CASP2, PUF60, ERP44, RELN,
GCLM, MYL12A, SRC, CLTB, NXT2, HSDL2, COQ10B, FAM107A, MYO1C, BUD23, AKAP12, ELF3, AADAC, CLIC5, LAMC2, CLIC1, MED6, MDK, SORBS1, PSMD4, ENPP4, KRT10, MEF2C, PLP1, PHF11,
EFEMP1, CDKN1A, RAP1B, ERGIC3, GABARAPL1, OGFOD1, EIF3I, GOLGA7, PRRG1, HTATIP2, BIRC3, DNAJB9, GLTP, NQO1, YIPF5, YWHAB, NIBAN1, VWF, RPP30, SKAP2, BBLN, SPINK5, BCAT1, SELL, LITAF
